Set: CB-75-PH34_0.01uM
Species: Homo sapiens
Database: Harmonizome dataset NIBR DRUG-seq U2OS MoA Box Gene Expression Profiles
Description: Dose=0.01uM, Eleclazine, Nav1.5 channel inhibitor targeting SCN5A (Novartis, 71183216)
Link: https://pubchem.ncbi.nlm.nih.gov/compound/71183216
Set type: drug perturbation
Association: gene-drug perturbation associations by differential expression of gene following drug perturbation
Measurement: gene expression by RNA-seq

Increased expression (2):
- FKBP1A (FKBP prolyl isomerase 1A)
- THOC6 (THO complex subunit 6)
